Organism: Rattus norvegicus
Source: Enrichr library DrugMatrix
Set type: genes differentially expressed in rat or human cells and tissues after a compound
Resource: https://ntp.niehs.nih.gov/drugmatrix/

Up-regulated or higher (312):
Acaa2, Acsl4, Acta2, Acyp1, Adgre5, Adi1, Aif1, Akr1a1, Akr1b1, Alox5ap, Anapc5, Anxa1, Ap1s2, Ap2m1, Apoa1, Arf4, Arhgdib, Arl5c, Arl8b, Atf6b, Atp5mc2, Atp5mc3, Atp5pb, Atp5po, Atp6ap2,
Atp6v1a, Baz1b, Bloc1s2, Bpgm, Bri3, Bst1, Bud23, Bzw1, C1qa, C1qb, C1qbp, C1qc, Calm2, Calm3, Capg, Ccdc22, Ccl6, Ccni, Cd14, Cd302, Cd37, Cd44, Cd47, Cd53, Cd74,
Cdc42, Cdc45, Cdh1, Cdk1, Ceacam1, Cebpd, Cggbp1, Chd3, Chst12, Churc1, Cib1, Cipc, Clk3, Cln6, Clns1a, Cnn2, Coa5, Commd8, Copb2, Coq7, Cotl1, Cox14, Cox7a2l, Cpne3, Cstb,
Ctss, Cuta, Cxxc5, Ddx27, Dennd4b, Diaph1, Dnajc9, Dnpep, Dynll1, Eif3h, Eif4ebp1, Erp29, Etf1, Ethe1, Farsb, Fcf1, Fcgrt, Fcna, Fem1b, Fip1l1, Flna, Fmnl1, Fundc1, Gadd45gip1, Gapvd1,
Gda, Git2, Glcci1, Gle1, Gmfg, Gng2, Gpsm3, Gripap1, Grk2, Grpel1, Gstp1, Hbs1l, Hip1r, Hmgb2, Hmgn1, Hmgn3, Hmox1, Hopx, Hp, Hspe1, Icam2, Itgb2, Itm2c, Itpa, Jak3,
Kansl2, Klf6, Pnp, Lamp1, Lamtor2, Lcn2, Ldha, Ldhal1, Lgals3, Limd2, Lmo4, LOC100912041, LOC120101643, LOC498277, LOC685548, Lrg1, Lsm5, Lsp1, Ly86, Lyl1, Lypla2, Macroh2a1, Marchf6, Marcks, Mat2b,
Mcm4, Med10, Morc3, Mpnd, Mrfap1, Mrpl17, Mrpl43, Mrps12, Msl2, Mtarc2, Myadm, Mybl2, Myo1g, Nap1l4, Ndufa5, Ndufb11, Ndufb8, Nedd8, Nek7, Cbfb, Nkg7, Nme1, Notch2, Npc2, Npm1,
Nsun2, Nucks1, Nudt16l1, Osbp, Osbpl9, Papola, Papss1, Park7, Parl, Pcna, Per1, Pgam1, Pgls, Pik3cd, Pkib, Pnrc1, Pnrc2, Pola2, Polr1h, Polr2g, Ppp1ca, Ppp1r18, Ppp2r1b, Ppp3ca, Ppp3r1,
Prdx1, Prkd3, Prps1, Prr13, Psma1, Psma4, Psma6, Psmb9, Psmc1, Psme1, Psme2, Psmg1, Ptpn6, Rac1, Rack1, Ralb, Rassf5, Rcor1, RGD1561181, RGD1563521, Rgs19, Rhog, Rnf10, Rnps1, Rpl12,
Rpl21, Rpl39, Rpl6, Rps10, Rps11, Rps20, Rps5, Rps6, Rps8, Rraga, RT1-Da, RT1-DMa, RT1-DMb, Rtl8a, S100a4, S100a9, Sdf4, Sec11a, Selenow, Septin1, Serbp1, Serp1, Sf3b2, Sft2d1, Shisa5,
Sit1, Slc40a1, Slc7a9, Smc3, Smim14, Snrnp40, Snrpb, Snx2, Snx5, Sod1, Spcs3, Srgn, Srsf11, Ssr2, Stap1, Stmn1, Stt3b, Sub1, Supt16h, Syk, Tagln2, Tardbp, Tbca, Tcp1, Tgfbr1,
Thrap3, Tle5, Tmed10, Tmed7, Tmed9, Tmem263, Tmem50a, Tomm22, Tprg1l, Tpt1, Tram1, Trappc1, Trappc2, Trim27, Trim28, Trir, Ttc1, Tuba1b, Txn1, Txnip, Txnl4b, Tyrobp, Ube2r2, Ube2z, Ubl3,
Uhrf2, Uqcrc2, Utp3, Vdac2, Vim, Vps29, Vsir, Wbp2, Ypel3, Zc3h7a, Zfp36, Zfp36l2

Down-regulated or lower (288):
Dpf1, Ptpn11, Eif4e, Rec114, Pcsk7, Rab11b, Rbbp7, Selenof, Alas2, Ifit1, Hrg, Map3k12, Srsf5, Phb2, Nup88, Fermt3, Mmp2, Zc3h15-ps3, Hnrnpm, Dazap1, Kpna3, Nbn, Ctbp1, Emb, Stmp1,
Arl4a, Rb1, Ppp1cc, Katnbl1, Setd1a, Srd5a3, Cd36, Hmga2, Synj1, Deaf1, Adora3, Popdc2, Gtpbp2, Hemgn, Tcp11l2, Rps15, Cdc25b, Urod, Tpm4, Ube2j2, Nfe2, LOC366772, Alad, Ncaph2, Ankrd13c,
Gabarap, Memo1, Ncoa3, Faap24, Dek, Bola3, Tacr1, Myh9, Atp5mf, Padi3, Bckdk, Psmd5, Rexo2, LOC120102456, P4hb, Arap1, Orm1, Slc16a1, Gpcpd1, Dusp2, Mylk2, Gss, Isca1, Rgr, Vdac3,
Mknk1, Prdx2, Chst10, Ifrd2, Ppp1cb, Prelid1, Psmb7, Ewsr1, Zranb3, Ip6k1, Cdr2, Gadd45a, Dapk1, Bsdc1, Igfbp5, Tubb4b, Hectd1, Lrba, Mgst1, Smco4, Fgl2, Bcas2, Tacc3, Trak2, Gclm,
Pom121, Rai14, Ucp2, Lbr, Arrb2, Tmed2, Cavin2, Spon2, Psme4, Phospho1, Rbm8a, Stx1b, Plcl2, Map2k5, Cks2, Hk1, Yars1, Usp7, Mmp14, Top1, Rps17, Abcb10, Pla1a, Capn15, Pecr,
Gp5, Ccng1, Fbxw5, Cox7b, Tfrc, Mag, Rrp7a, Hnrnpk, Btg2, Fam120a, Mgat3, Furin, Cxcl12, Cs, Sars1, Khk, Vps51, Pacc1, Scn4a, Glod5, Prc1, Lig4, Pcolce, Sparc, Prg2,
Ube2l6, H2az2, Ctsh, Nlgn2, Ran, Rsad2, Abtb2, Rps19, Tmem41a, Pklr, Jkamp, Ubqln4, Tmem14c, Alox15, Brd7, Abcb6, Als2cl, Nxt1, Cfl1, Usp32, Prph, Serf2, Xpo7, Dohh, Septin5,
Fth1, Atosb, Fam111a, Col1a1, Cd320, Pld2, Ppp1r9b, Gata1, Mkrn1, Nedd4l, Creg1, Csrp1, Eif5, Hipk1, Slc30a9, Slc4a1, Sdcbp, F5, Arf5, Akt2, Fhl1, Sfpq, Nmnat3, Mpst, Dhrs1,
Ca2, Hpn, Rhoc, Ibsp, Slpi, Cbln2, Kcna2, Gpx3, Prf1, Lig1, H1f0, Rpsa, Sert1, Anapc2, Nptxr, Inhbe, Nedd4, Ppm1f, Pabir1, Tln1, Abtb1, Mpp1, Sh3bgrl3, Eef1b2, Nop53,
Chchd3, Guk1, Mrpl32, Ghdc, Minpp1, Serpina3m, Dut, Gypc, Pcbp1, Hal, Lyz2, Akap17a, Src, Snx3, Ywhah, Cltc, Tspan8, Asns, Pgap6, Slc6a18, Fech, Hnrnpa1, Tk1, Map4k3, Mki67,
Dstn, Rpl23, Lgals3bp, Ppp4r3a, Pfkl, Kcnn4, Vwf, Mcm5, Anp32e, Baat, Kel, Psmc2, Ypel4, Dhrs11, Pts, Cnppd1, Exoc3l4, Cpeb4, Npy, Atp5mc1, Hmbs, Hnrnpf, Mrps5, Thpol1, Gsta2,
Dnmt1, Pck2, Clybl, Eif4a1, Otud3, Cmpk2, Ybx3, Cdca4, Mthfd2, Bnip3l, H2ax, Tnfsf12, Acp5

Set: Carbon Tetrachloride-1175 mg/kg in Corn Oil-Rat-Bone marrow-3d
